CPC007 MCF7 6H-BRD-K58214070-10.0
Homo sapiens, Enrichr library LINCS L1000 Chem Pert

Set type: genes differentially expressed after treatment with a drug or compound
Resource: https://clue.io/

Up-regulated or higher (47):
APBB2, ELK4, SYNGR3, EVL, MAGEB2, HLF, TMEM258, SPEN, GOLGA2, PTK2B, BRCA2, HEMK1, APEH, ASGR2, FRZB, CCR9, BAG4, ATP6V1E1, DNAJC9, ECE2, LYRM1, GAR1, RMC1, ATG3, CLDN7,
ECD, CLN3, AMZ2, ADA, USP14, ERLIN1, MBNL2, CREB1, APC2, CASP10, ALDOB, APOC4, LOXL1, CASKIN2, KRIT1, CDHR1, SPR, B3GALT1, BCR, ACYP2, ERGIC3, SH3BP5

Down-regulated or lower (22):
IARS2 ATP8B2 ASCL3 TNFRSF9 CRX GRIK1 TMA16 CCDC91 NCAPD3 ITGA2B COPS8 CUL4B LEPR ARSD HAX1 CTNNAL1 EBLN2 PPP1R7 ITPR1 AKAP13 TG SLC29A1
